Organism: Mus musculus
Source: Enrichr library RummaGEO DrugPerturbations 2025
Set type: genes differentially expressed after treatment with a drug or compound
Resource: https://rummageo.com/

Up-regulated or higher (91):
- Spry1 (sprouty RTK signaling antagonist 1)
- Saraf (store-operated calcium entry-associated regulatory factor)
- Paqr9 (progestin and adipoQ receptor family member IX)
- Cd36 (CD36 molecule)
- P3h4 (prolyl 3-hydroxylase family member 4 (non-enzymatic))
- Vipr2 (vasoactive intestinal peptide receptor 2)
- Cidea (cell death-inducing DNA fragmentation factor, alpha subunit-like effector A)
- Nacc2 (nucleus accumbens associated 2, BEN and BTB (POZ) domain containing)
- Oplah (5-oxoprolinase (ATP-hydrolysing))
- Nfe2l1 (nuclear factor, erythroid derived 2,-like 1)
- Hsdl2 (hydroxysteroid dehydrogenase like 2)
- Tshz1 (teashirt zinc finger family member 1)
- Hadha (hydroxyacyl-CoA dehydrogenase trifunctional multienzyme complex subunit alpha)
- Kazn (kazrin, periplakin interacting protein)
- Lama2 (laminin, alpha 2)
- Rps6ka2 (ribosomal protein S6 kinase A2)
- Fndc1 (fibronectin type III domain containing 1)
- Grk5 (G protein-coupled receptor kinase 5)
- Tns1 (tensin 1)
- Egln3 (egl-9 family hypoxia-inducible factor 3)
- Retsat (retinol saturase (all trans retinol 13,14 reductase))
- Igdcc4 (immunoglobulin superfamily, DCC subclass, member 4)
- Setd7 (SET domain containing (lysine methyltransferase) 7)
- Mboat7 (membrane bound O-acyltransferase domain containing 7)
- Plec (plectin)
- Lpcat3 (lysophosphatidylcholine acyltransferase 3)
- Agpat3 (1-acylglycerol-3-phosphate O-acyltransferase 3)
- Nfic (nuclear factor I/C)
- Ywhag (tyrosine 3-monooxygenase/tryptophan 5-monooxygenase activation protein, gamma polypeptide)
- Pdk1 (pyruvate dehydrogenase kinase, isoenzyme 1)
- Tmem61 (transmembrane protein 61)
- Fbln2 (fibulin 2)
- Fam168a (family with sequence similarity 168, member A)
- Ttc21a (tetratricopeptide repeat domain 21A)
- Etfdh (electron transferring flavoprotein, dehydrogenase)
- Dysf (dysferlin)
- Eml1 (echinoderm microtubule associated protein like 1)
- Acacb (acetyl-Coenzyme A carboxylase beta)
- Map4 (microtubule-associated protein 4)
- Mmp2 (matrix metallopeptidase 2)
- Dync1h1 (dynein cytoplasmic 1 heavy chain 1)
- Ech1 (enoyl coenzyme A hydratase 1, peroxisomal)
- Ephx2 (epoxide hydrolase 2, cytoplasmic)
- Fbxo21 (F-box protein 21)
- Lix1l (Lix1-like)
- Kcnb1 (potassium voltage gated channel, Shab-related subfamily, member 1)
- Kif3b (kinesin family member 3B)
- Comt (catechol-O-methyltransferase)
- Atp11b (ATPase, class VI, type 11B)
- Lrp5 (low density lipoprotein receptor-related protein 5)
- Gipc2 (GIPC PDZ domain containing family, member 2)
- Iba57 (IBA57 iron-sulfur cluster assembly factor)
- Trp53inp2 (transformation related protein 53 inducible nuclear protein 2)
- Chrna2 (cholinergic receptor nicotinic alpha 2 subunit)
- Fbxo42 (F-box protein 42)
- Kremen1 (kringle containing transmembrane protein 1)
- Mgll (monoglyceride lipase)
- Plin5 (perilipin 5)
- Hmgcs2 (3-hydroxy-3-methylglutaryl-Coenzyme A synthase 2)
- Cttn (cortactin)
- St3gal2 (ST3 beta-galactoside alpha-2,3-sialyltransferase 2)
- Rab11b (RAB11B, member RAS oncogene family)
- Robo1 (roundabout guidance receptor 1)
- Fkbp10 (FK506 binding protein 10)
- Itga11 (integrin alpha 11)
- Mtus1 (mitochondrial tumor suppressor 1)
- Pex11a (peroxisomal biogenesis factor 11 alpha)
- Ppm1a (protein phosphatase 1A, magnesium dependent, alpha isoform)
- Adgrl1 (adhesion G protein-coupled receptor L1)
- Dnm1 (dynamin 1)
- Parva (parvin, alpha)
- Decr1 (2,4-dienoyl CoA reductase 1, mitochondrial)
- Gpam (glycerol-3-phosphate acyltransferase, mitochondrial)
- Vwa8 (von Willebrand factor A domain containing 8)
- Acat1 (acetyl-Coenzyme A acetyltransferase 1)
- Mip (major intrinsic protein of lens fiber)
- Tulp4 (TUB like protein 4)
- Hipk2 (homeodomain interacting protein kinase 2)
- Pdcd1lg2 (programmed cell death 1 ligand 2)
- Dbi (diazepam binding inhibitor)
- Chkb (choline kinase beta)
- Khsrp (KH-type splicing regulatory protein)
- Cpt1b (carnitine palmitoyltransferase 1b, muscle)
- Nkain1 (Na+/K+ transporting ATPase interacting 1)
- Fabp3 (fatty acid binding protein 3, muscle and heart)
- Ptp4a3 (protein tyrosine phosphatase 4a3)
- Abcc1 (ATP-binding cassette, sub-family C member 1)
- Mtss2 (MTSS I-BAR domain containing 2)
- Mogat1 (monoacylglycerol O-acyltransferase 1)
- Hsd17b4 (hydroxysteroid (17-beta) dehydrogenase 4)
- Dag1 (dystroglycan 1)

Down-regulated or lower (65):
- Tspan31 (tetraspanin 31)
- Pak5 (p21 (RAC1) activated kinase 5)
- Sdhaf4 (succinate dehydrogenase complex assembly factor 4)
- Dus4l (dihydrouridine synthase 4 like)
- Tnnt1 (troponin T1, skeletal, slow)
- Ldhb (lactate dehydrogenase B)
- Agk (acylglycerol kinase)
- Exosc10 (exosome component 10)
- Bap1 (Brca1 associated protein 1)
- Tap1 (transporter 1, ATP-binding cassette, sub-family B (MDR/TAP))
- Ttll1 (tubulin tyrosine ligase-like 1)
- Cnep1r1 (CTD nuclear envelope phosphatase 1 regulatory subunit 1)
- Plin3 (perilipin 3)
- Mapkapk5 (MAP kinase-activated protein kinase 5)
- Ddt (D-dopachrome tautomerase)
- Sorcs3 (sortilin-related VPS10 domain containing receptor 3)
- Cd274 (CD274 antigen)
- Acadsb (acyl-Coenzyme A dehydrogenase, short/branched chain)
- Oxct1 (3-oxoacid CoA transferase 1)
- Stat2 (signal transducer and activator of transcription 2)
- Ak2 (adenylate kinase 2)
- Zfyve21 (zinc finger, FYVE domain containing 21)
- Lpl (lipoprotein lipase)
- Kyat3 (kynurenine aminotransferase 3)
- Taf12 (TATA-box binding protein associated factor 12)
- Prok1 (prokineticin 1)
- Gnl2 (guanine nucleotide binding protein nucleolar 2)
- Hint1 (histidine triad nucleotide binding protein 1)
- Emc4 (ER membrane protein complex subunit 4)
- Hsd17b12 (hydroxysteroid (17-beta) dehydrogenase 12)
- Tcaim (T cell activation inhibitor, mitochondrial)
- Plpbp (pyridoxal phosphate binding protein)
- Prdx2 (peroxiredoxin 2)
- Dhrs2 (dehydrogenase/reductase member 2)
- Faf1 (Fas-associated factor 1)
- Foxa3 (forkhead box A3)
- Mterf4 (mitochondrial transcription termination factor 4)
- Gabarap (gamma-aminobutyric acid receptor associated protein)
- Slc25a4 (solute carrier family 25 (mitochondrial carrier, adenine nucleotide translocator), member 4)
- Ppp1ca (protein phosphatase 1 catalytic subunit alpha)
- Dhrs7c (dehydrogenase/reductase 7C)
- Dad1 (defender against cell death 1)
- Ddx1 (DEAD box helicase 1)
- Rtcb (RNA 2',3'-cyclic phosphate and 5'-OH ligase)
- Dnph1 (2'-deoxynucleoside 5'-phosphate N-hydrolase 1)
- Slc17a9 (solute carrier family 17, member 9)
- Immp1l (IMP1 inner mitochondrial membrane peptidase-like (S. cerevisiae))
- Rgs13 (regulator of G-protein signaling 13)
- Prkag1 (protein kinase, AMP-activated, gamma 1 non-catalytic subunit)
- Prxl2a (peroxiredoxin like 2A)
- Fndc5 (fibronectin type III domain containing 5)
- Bckdhb (branched chain ketoacid dehydrogenase E1, beta polypeptide)
- Nsmce2 (NSE2/MMS21 homolog, SMC5-SMC6 complex SUMO ligase)
- Cox8a (cytochrome c oxidase subunit 8A)
- Psme1 (proteasome (prosome, macropain) activator subunit 1 (PA28 alpha))
- Tnni3 (troponin I, cardiac 3)
- Bst2 (bone marrow stromal cell antigen 2)
- Scgb1c1 (secretoglobin, family 1C, member 1)
- Aif1 (allograft inflammatory factor 1)
- Psmb8 (proteasome (prosome, macropain) subunit, beta type 8 (large multifunctional peptidase 7))
- Poglut2 (protein O-glucosyltransferase 2)
- Gcat (glycine C-acetyltransferase (2-amino-3-ketobutyrate-coenzyme A ligase))
- Nudc (nudC nuclear distribution protein)
- Ociad1 (OCIA domain containing 1)
- Optn (optineurin)

Gene set: GSE161827 0 V 3 ERTUGLIFLOZIN MOUSE
Study: GSE161827
